Organism: Homo sapiens
Source: Enrichr library LINCS L1000 Chem Pert
Set type: genes differentially expressed after treatment with a drug or compound
Resource: https://clue.io/

Up-regulated or higher (19):
- CLCNKB (chloride voltage-gated channel Kb)
- ADH5 (alcohol dehydrogenase 5 (class III), chi polypeptide)
- TDRD3 (tudor domain containing 3)
- FGA (fibrinogen alpha chain)
- GNAT1 (G protein subunit alpha transducin 1)
- ZWINT (ZW10 interacting kinetochore protein)
- L1TD1 (LINE1 type transposase domain containing 1)
- ITGA5 (integrin subunit alpha 5)
- IGF1R (insulin like growth factor 1 receptor)
- ITGA2 (integrin subunit alpha 2)
- ACAA2 (acetyl-CoA acyltransferase 2)
- CPD (carboxypeptidase D)
- ASRGL1 (asparaginase and isoaspartyl peptidase 1)
- IL13RA1 (interleukin 13 receptor subunit alpha 1)
- FBXO9 (F-box protein 9)
- GJD2 (gap junction protein delta 2)
- AVEN (apoptosis and caspase activation inhibitor)
- L1CAM (L1 cell adhesion molecule)
- CEP76 (centrosomal protein 76)

Down-regulated or lower (7):
SEC22B DNAJC4 DHRS2 COL8A1 GATA3 HCG4 CIB2

Set: CPC017 MCF7 24H-kn-62-10.0
